Gene set: BRD-K01436366_XMD-1150_LNCAP_24_h_3.33_um
Species: Homo sapiens
Database: Harmonizome dataset LINCS L1000 CMAP Signatures of Differentially Expressed Genes for Small Molecules
Set type: small molecule perturbation
Association: gene-small molecule associations by differential expression of gene following small molecule perturbation
Measurement: gene expression by L1000 assay

Increased expression (80):
PEG10, SH3BGRL, GLRX, GPX1, MTSS1, FKBP1B, MKNK1, PIN1, MVP, PLEKHB1, RNASE1, PLA2G15, PRDX1, IRS1, PTN, H1-2, H2BC21, LAPTM5, DMXL2, FUCA1, GDE1, 1060P11.3, KTN1, SNX2, ENO2,
C1QB, ATP1B1, NSG1, MAP7, SPTSSA, H2BC4, PTGDS, POLR2L, H4C8, SDC2, ALDOC, PRAF2, TPST2, ARL6IP5, CTSB, TOX3, BNIP3L, MAN2B1, FOLR1, WAC, MSRB2, ABCG1, LAPTM4B, STXBP1, NEDD9,
RAPGEF2, H2BC7, BPTF, CFTR, TSEN2, VLDLR, COL4A5, PRKAR1A, DAB2, CITED2, CTSH, CEMIP2, BASP1, FCER1G, TXNIP, CAPZB, LDOC1, SELENBP1, JUN, MAGED1, ROGDI, SEMA3C, MET, H2BC5, SELENOP,
H2AC6, SAT1, C1QA, ID4, CD47

Decreased expression (128):
VCAN, GATA3, CXCL12, HJURP, TPX2, PROM1, SORD, ASPN, KIF11, VRK1, COL10A1, MCM6, UGT2B28, DDB2, NR2F6, POLA2, PCLAF, SMC2, MYBL1, KCNJ16, IGKC, PSAT1, PLK1, RFC4, IARS1,
AURKB, TRIP13, B4GALT6, TMEM97, GTSE1, PARP2, ANXA1, MSH2, CDC45, MYBL2, ADD3, MCM7, DCK, BUB3, KIF18B, HOXA10, ITPR3, STC2, LMNB1, TYMS, UBE2C, MGP, CENPU, PTMA, MCM5,
TMPO, MTHFD2, CDC25A, NEK2, SHMT2, XPOT, MPO, SLC7A1, NDC80, MAL, HELLS, CXCL14, GINS2, PPIF, HOXC6, CCNE2, FANCI, MCM4, KIF23, GGCT, EIF4EBP1, NCAPG, RRM2, CYCS, CDK1,
TOP2A, CHEK1, MAD2L1, CDT1, RBBP8, ELOVL6, CCNA2, TWIST1, YKT6, SLC38A1, LOC81691, FAS, CDCA4, CHEK2, UNG, MCM2, BLM, RFC3, FOXM1, DSCC1, MCM10, RAD51AP1, MCM3, MELK, GINS1,
ESPL1, ICAM3, SPC25, RFC5, BRCA1, NIBAN1, HMGB2, EZH2, NEMP1, GARS1, TP53, CDKN2C, ANO1, SHCBP1, NOLC1, SLC43A3, MKI67, DTL, SLC1A4, CDC6, ATAD2, DBF4, RAD51, EXO1, IGL,
NPY1R, FEN1, PRIM1
